Organism: Homo sapiens
Source: Harmonizome dataset Tahoe Therapeutics Tahoe 100M Perturbation Atlas
Set type: drug perturbation
Association: gene-drug perturbation associations by differential expression of gene following drug perturbation
Measurement: gene expression by RNA-seq

Increased expression (100):
PDE4D, B2M, SLTM, ITGA2, KRT17, ARHGAP21, LMO7, LAMB3, EGFR, TXNRD1, LAMA4, OGA, MDM2, ARHGAP5, KYNU, HERC4, ASPH, EZR, DOCK5, TXNIP, ISG15, PHLDB2, TPT1, GPRC5A, HMGA2,
CLTC, ASH1L, MIMS1, FNDC3A, GBE1, FAM13A, NRG1, ESYT2, ABL2, RAD51B, BRWD3, FRMD5, MGAT5, TNRC6A, ZKSCAN1, MAP4K4, CCNI, ENO1, MAML2, AFF4, FMNL2, TAS2R14, AKAP13, OSMR, PAN3,
MAML3, RALGPS2, HILPDA, EIF3H, TPR, RUNX1, PCBP2, PTBP3, FAM13B, UBR5, ERRFI1, SPAG9, BIRC6, MYO1E, KMT2C, STK17A, PARD3, ANKRD17, ZBTB38, BNIP3L, BZW1, HIVEP2, PLAUR, LPP, FBXO11,
MMAB, RBPJ, DTNA, HNRNPA2B1, WDR26, TRIO, NR3C1, MYO9A, RIMKLB, CEP350, EPS8, KDM5A, SNX9, DNAJC3, DYRK1A, IGF1R, PLEKHA5, MBNL1, SPTBN1, TNIP1, WDR45B, CD58, RBM25, SSBP2, ZNF292

Decreased expression (100):
MUC16, HSP90AA1, GAPDH, CEMIP, IGFBP3, PTMA, SLC38A1, RPS6, HSP90B1, BACE2, ATOSA, RPS25, RPLP0, STAT6, RPS24, RAB7A, DLG1, CAPN2, S100A9, RPS17, ACTG1, MBD5, AKAP12, RPS29, INPP4B,
FNDC3B, PPDPF, POTEF, RPL15, RPS3, IGF2, WASL, RREB1, RPL35A, MARK3, SCD, RPS27A, CNKSR3, SIPA1L3, F3, RPL37, VRK2, EEF1G, ERBIN, ADNP, MPRIP, PELI1, SMURF1, WNK1, TBC1D15,
FTL, PARD6B, SEC24D, STEAP4, CD46, SF3B1, YWHAZ, SECISBP2L, GPATCH8, GPATCH2L, AHNAK, ANKS1A, RBM47, EGR1, RPL34, MYOF, SLC24A3, RPS21, RPS14, SND1, KDELR2, UBC, THOC2, RAP1B, CYP3A5,
RPTOR, TJP2, DIAPH1, MYO9B, MAP3K20, SVIL, CATSPERB, KDM5B, RPL28, ZNF638, SMG1, SEPTIN2, TUFT1, RPS19, AVL9, MYH14, TPM4, JMJD1C, USP6NL, RHOA, KRT19, VMP1, SDCBP2, KAT6A, RESF1

Set: Saquinavir_NCI-H2122
Saquinavir perturbation in NCI-H2122 cell line (Tahoe Therapeutics)
